Organism: Homo sapiens
Source: Harmonizome dataset Carcinogenome Chemical Perturbation Carcinogenicity Signatures
Set type: small molecule perturbation
Association: gene-small molecule perturbation associations by differential expression of gene following small molecule perturbation
Measurement: gene expression by L1000 assay

Increased expression (5):
ST3GAL5, ACAA1, SPAG4, DHRS2, SATB1

Decreased expression (2):
- LAP3 (leucine aminopeptidase 3)
- ATG3 (autophagy related 3)

Gene list: CRCGN016_MCF10A.TP53.M_24H:E08
3,3'-dimethylbenzidine.2hcl 33.99 um perturbation at 24 h in MCF10A.TP53.M (Carcinogenome)
